Organism: Homo sapiens
Source: Harmonizome dataset Tahoe Therapeutics Tahoe 100M Perturbation Atlas
Set type: drug perturbation
Association: gene-drug perturbation associations by differential expression of gene following drug perturbation
Measurement: gene expression by RNA-seq

Increased expression (100):
NDRG1, PLEC, MYH9, MSN, PODXL, TGM2, TRIO, SLC2A1, GPRC5A, NCOR2, B2M, MEF2A, LAMA5, LOC112694756, BHLHE40, PGK1, KRT17, FOSL1, SLCO4A1, TNIP1, MT2A, HSPG2, EFHD2, HLA-B, EEF2,
CD59, PCDH1, RPL3, EPHA2, SMAD3, MAP4K4, ACTN4, SLK, KRT14, ITGA3, LMNA, TPM3, APLP2, BCL2L1, FLNB, FLNA, YBX1, KDM6A, PALM2AKAP2, SEMA4B, SH3PXD2A, RPS21, UBA6, MEGF6, MYO10,
ANKRD11, SRRM2, PLS3, HNRNPA1, NONO, KCNK1, POTEF, ARRDC3, TMSB10, YBX3, ABTB2, IFITM3, ZMIZ1, ARGLU1, ESYT2, HERC3, FHIP1A, PTPRJ, PKM, GUK1, ANGPTL4, CEP250, PICALM, NUMA1, ACTN1,
ERO1A, SLC6A6, BCL9L, RICTOR, PDK3, DIDO1, CYB5R3, PFN1, RPL11, OGA, MT1X, VEGFA, PTTG1IP, RPS6, GRB10, IFI6, ITGB4, AKAP13, HSP90AA1, LDHA, B4GALT5, RBPJ, ADM, GNPDA1, MPRIP

Decreased expression (100):
CD55 HSPA5 TIMP3 IL1RAPL1 AHNAK DPYD HSP90B1 RAI14 SCD PHLDB2 CANX SEC31A ITGA2 PDLIM5 PALLD SULF1 GAPDH HM13 ABI3BP HERC4 MECOM ALCAM ADAMTS16 NRIP1 HMGA2
INTS6 ZCCHC7 ANKHD1 ST3GAL6 CDK13 FN1 ANKIB1 OSMR GOLGB1 IARS1 ARL6IP1 COPB1 HLA-E RABGAP1L EFNA5 TTC3 DLG1 PTPN13 TPT1 DGKH EHBP1 ITGBL1 PIBF1 LMO7 ZEB1
LMAN1 EGFR ADAMTS6 PRSS23 CNTNAP3 CDK6 PDE4D CALU GARS1 EXOC4 CAVIN1 EXOC6B THBD HDLBP NRG1 MAP4 FUT8 ATM DDX60L EXT1 MINDY2 FAM114A1 TMEM263 BZW1 SLC35F3
DIS3 GNAS ARFGEF2 CLDN1 MBNL1 ZRANB2 FSCN1 NHS EIF2S2 ZMYND8 ERAP2 NIPBL SAMD9 FNIP1 IFI16 MBD5 MTSS1 EIF4G3 RB1 RPS6KC1 COG6 FNDC3A ITFG1 UTRN MON2

Gene list: Fumaric acid_Hs 766T
Fumaric acid perturbation in Hs 766T cell line (Tahoe Therapeutics)
